CPC006 HA1E 6H-BRD-K71726959-122.55
Homo sapiens, Enrichr library LINCS L1000 Chem Pert

Set type: genes differentially expressed after treatment with a drug or compound
Resource: https://clue.io/

Up-regulated or higher (136):
ABI2, ACAD8, ACVR1B, AGER, AKR1C3, ALDH1A3, ALG12, ALMS1, AMDHD2, ANK1, APOA1, APOOL, ARHGAP19, ASPH, ATP2B3, ATXN2L, BCL6, BET1, BNIP3L, CALHM2, CAPG, CCDC30, CCL5, CCR1, CDK10,
CEP72, CEP76, CLCNKB, CLN8, COL11A1, CPD, DCAF11, DDX31, DTNA, ECEL1, EHMT1, ENDOU, EPHX2, ETF1, FAM149B1, FGFR3, GAPDH, GGCX, GJD2, HAVCR1, HIC2, HIP1R, HNRNPA3, HOOK2, HSPB6,
HSPG2, HUNK, HUS1, IBTK, ICAM2, ID3, ID4, IDS, IL12A, IL17RC, IL1RN, ISG20L2, ITCH, ITGA2B, ITGB4, ITGBL1, JUN, JUND, KCND3, KCNH4, KCNMA1, KHDRBS1, KHDRBS2, KIR3DL1, KRT19P2,
KRT5, KRT6A, LAMA2, LAMB4, LAPTM5, LGR4, LHCGR, LILRB3, MAPRE3, MFNG, MIS18A, MTCL2, MTMR1, NALF2, NOS2, NPR1, NR0B2, NR3C2, NR4A2, NR4A3, NRP1, NRXN2, PATJ, PAX4, PGAM1,
PGGT1B, PHACTR1, PIP4K2A, PLCE1, POLR2I, PPFIBP2, PPIG, PRAMEF11, PRDM4, PRKX, PROM1, PRPF18, PRR16, PSMB5, PSMD10, PTMA, PYY, RAB11A, REEP4, RHPN1-AS1, RPS6KB1, RTN3, SH3BP5, SMNDC1, ST8SIA3,
SYNRG, TANK, TBC1D1, TM9SF1, TMPRSS3, WASHC3, WFDC8, XBP1, YRDC, ZBTB24, ZNF329

Down-regulated or lower (151):
AAK1, ABR, ACADL, ADCY10, ADCY2, ADH5, ADORA1, AICDA, ALAD, ALMS1, ANGPTL2, ANXA5, AOC4P, AP3S2, APOC2, APP, ARHGAP25, ARHGDIA, ASXL1, ATF7IP, ATP2C1, ATP6V1D, AURKA, BABAM2, BAHD1,
BCAT2, BCL7A, BECN1, BLMH, BLVRA, BNC2, C22orf31, C3, C6orf62, CA14, CACNB3, CAPN3, CBFB, CCDC25, CCT8L2, CCZ1, CD28, CD7, CENPC, CFLAR, CHD3, CHI3L1, CHI3L2, CHM, CISD1,
CLCN3, CLDN3, CLEC16A, CNDP2, COASY, COPS8, COPZ2, CPSF1, CRBN, CREB1, CREBL2, CROCC, CSRP1, CST5, CUX2, CYP17A1, CYP20A1, CYP4B1, DAO, DDIT4, DHRS2, DIAPH1, DICER1, DMAC2L, DNAAF2,
DNM3, DOK4, DSCC1, DSCR4, DTL, DUS2, DYNLL1, DYNLRB1, EFCAB14, EGR4, EML3, EPO, ESRRA, FAM13A, FAM184A, FBXL12, FFAR2, FGF18, FLOT1, FOXO4, FPGT, FPR3, FZD1, FZD9, GABRG2,
GAS2, GDI2, GET1, GGTLC2, GHRHR, GNG11, GNL3LP1, GNPAT, GOSR2, GPX7, GRAMD1C, GTF2E2, HEG1, HFE, HROB, IGHM, IL1B, ITGB5, KLHL21, KXD1, LYRM1, MOK, MRPS2, NENF, NMT1,
NUP93, NUSAP1, PHKG2, PLA2G15, PPARG, PPIG, PPP1R17, PRR7, PTK2B, PUM2, PVRIG, REG1CP, RFC2, RPN1, RTL10, RXYLT1, SLC19A4P, SLC35A1, SPAG7, SQOR, TBC1D9B, TSEN2, TWF2, USP6NL, VPS28,
ZNF586
